Organism: Mus musculus
Source: Enrichr library RNAseq Automatic GEO Signatures Mouse
Set type: genes differentially expressed between conditions of a GEO RNA-seq study

Up-regulated or higher (250):
Gm14421, Mtfp1, Deptor, Zfp1003, Zfp568, Ppp1r10, Flnb, mt-Co2, Rpl38, Klhl32, Pms1, Onecut1, Abhd13, Mbd2, Dph2, Fbl, Fam228a, Rbbp4, Gpat4, Dpm2, Thg1l, Vbp1, Gm14387, Gm17082, GM17402,
Hyal1, BC031181, Hsph1, Tomm7, Mbnl2, Nup160, Prdm2, Poli, Dctn6, Nrep, Plpp5, Ndufaf5, Igfals, Gm7707, Rgs4, Cacybp, Kctd6, Aacs, Snrpg, 1110059E24Rik, Pcdhb5, RP24-560O24.2, Snrnp35, Adap2, Sec24b,
Zfp609, Polr2j, Atl1, Dram2, Igf1, Gm15387, RP24-156K15.2, Zfp790, Rdh12, Pilrb1, Cyp2c68, Cry1, Elmod3, Acsl1, Kctd15, Fubp1, Rpl17, Dact2, Apol7b, 2310061I04Rik, Zfp872, Tchh, Phlda1, Slc35c1, Nmrk1,
Cntrl, Pibf1, Ebna1bp2, Map2k3, Gm20121, Mrps16, Ltb4r2, Zfp965, Ces2b, Kri1, Mbd1, Pcm1, Tut1, Sap30, Ergic2, Fmo2, Kpna2rt, Skint4, Cox5b, Stip1, Eif2b3, Zfp1009, Nsd3, Sdr42e1, Prop1, Epha5,
Foxa1, Zfp972, Nabp1, Bzw2, Timm9, Ttc39c, Dnaja1, Or1j23-ps1, Gpr160, Slc16a5, Ppil4, Foxa2, Psenen, Klhl18, Triap1, Ahsa2, Mphosph10, Agpat2, Zfp809, Acot3, Nampt, Pinx1, Ddc, Abtb2, AW822252,
Ost4, Cish, Hmgxb3, Madd, Rnaseh2a, 2200002D01Rik, Ppp2r2a, BC025446, Rbm27, Ift56, Cda, Scp2, Keg1, Chchd1, Qsox1, Tmem11, Nrxn2, Prdm4, Slc17a2, Adck5, Gm29216, Prkcg, P4ha1, 2210418O10Rik, Tbc1d13,
Socs2, Ski, Tmt1b, Cyp4f17, Larp4, Ikzf4, Jmjd6, Nol9, Exosc2, Higd2a, Pimreg, Por, Aurkaip1, Rrs1, Grm8, Rcan1, Pfdn6, Adgra3, Usp1, Arln, Gng5, Trim6, Slc16a1, Urah, Mrap,
Hemk1, Fdx1, Hsp90aa1, Fam3c, Hspe1, Cox5a, BC053393, Cyp4a30-ps, Ppp2r3c, Gm28036, Ncoa4, Cept1, Elovl1, Mettl6, Rps13, Nutf2, 1110059G10Rik, Gm9443, Odc1, Slc34a2, Zfp398, Rpl39, Gm7389, Gm12837, Hemk2,
Tcaim, Ahctf1, Gm13614, Ywhah, Gm12188, Gm17070, Ect2, Gck, U2surp, Mars2, Zfp970, Apoc1, Leng1, Adamts15, BC005561, Cyp11b1, Capza1-ps1, Emc4, Rbbp9, mt-Nd3, Tmem45a2, Btbd10, Mal2, Angel2, Abhd5,
mt-Nd4l, Gje1, Fitm2, Dmac1, Sf3b4, Plscr1, Ormdl1, Mrpl52, Tmem33, Gm14403, Tmem125, Adipor2, Dnmt3b, Gm6254, Rps23, Csrnp3, Zbed4, Spart, Aar2, Lrp2bp, Slc22a30, Cbll1, A2m, Casp8

Down-regulated or lower (250):
1700028B04Rik, 2900026A02Rik, 4933411K16Rik, A1bg, A530016L24Rik, Abhd12, Ablim1, Abtb3, Acaa1a, Acvr2b, Adap1, Adh6b, Adora1, Adprm, Aldh4a1, Alox8, Ankrd50, Ankzf1, Anxa11, Apol7e, Arhgef18, Arhgef40, Arrdc2, Tat, B3gnt8,
Bbc3, Birc3, Bmp2k, Cacna1d, Cblc, Ccdc158, Ccl2, Cd19, Cebpb, Cecr2, Chek2, Chst14, Cmpk2, Cnnm1, Cplane1, Cpne1, CR974586.6, Csrnp1, Ctc1, Ctdsp2-ps, Cxcl10, Cxcl13, Cyp2b19, Cyp2b9, Cyp2u1,
Dbp, Dcdc2c, Dclre1a, Dcst1, Depp1, Dixdc1, Dnase2b, Dram1, Dus2, Dusp6, Dynlt4, Efna1, Efna3, Epha1, Ephb4, Ermap, Eva1a, Evi5l, Fbxo31, Fign, Flot1, Frmd4b, Gadd45b, Galnt2, Galnt6,
Gatm, Gbgt1, Rgs16, Gdf15, Gem, Gfpt2, Gipc2, Gls2, Gm10643, Gm11799, Gm12247, Gm12366, Gm13461, Gm14335, Gm15368, Gm15369, Gm15372, GM17420, Gm28035, Gm29920, Gm45225, Gm5276, Gm5316, Gm5424, Gnat1,
Gpd1l, Gpr19, Grb7, H2-Ob, H2af-ps2, H3c10, H4c18, Hjurp, Hmcn2, Hook2, Hps4, Hvcn1, Icam1, Igfbp1, Ighm, Il17rb, Il1a, Insyn2b, Itga7, Kcnrg, Khnyn, Kif17, Knstrn, Lgr5, Lrp1,
Ly96, Lyl1, Maff, Mafg, Mapk4, Marchf1, Marveld2, Mastl, Mcf2l, Micall2, Mmp12, Mn1, Mnt, Ms4a6d, Mug2, Mug5, Mug7-ps, N4bp2l1, Nags, Nfkbia, Nr1d1, Nr4a1, Nrg4, Ntng2, Nuak1,
Orm3, Parvg, Pcdhga10, Pck1, Phf19, Pik3ap1, Pik3cd, Plac9, Plekhg3, Plekhm1, Plekho2, Plin3, Prc1, Psenen-ps, Ptger4, Pxylp1, R3hdml, Rab27a, Rab34, Raet1e, Rasa3, Rasgrp2, Rasl11b, Rcl1, Relb,
Rfx5, Rgs12, Rgs9, Rhbdf2, Rhbdl2, Ripor3, Rnf157, Rnf170, Rnf170-ps, Rnf227, Rnf43, RP23-325D10.3, Rpl39-ps1, Rps13-ps1, Rsrp1, Rtn4rl1, Rufy2, Sacs, Sdk1, Sec61bl, Sema4d, Serpinb8, Sestd1, Sik1, Slc13a2,
Slc15a4, Slc25a51, Slc28a2, Slc35d2, Slc3a1, Slc43a2, Slc8b1, Slx4ip, Smad3, Smoc2, Snai2, Snorc, Spata3, Sphk2, Sppl3, Spred3, Stard13, Stbd1, Stx19, Syt12, Tbc1d10a, Tbc1d10c, Tbc1d24, Them4, Thra,
Tmc3, Tmc6, Tmem164, Tmem184a, Tmem25, Tmprss2, Tom1l2, Tomm40l, Tpbgl, Traf4, Tyk2, Tymp, Ugt1a2, Ugt1a7c, Ugt1a8, Vps11, Wdr91, Wfikkn2, Zbtb48, Zbtb5, Zc3h6, Zfp316, Zfpm1, Zkscan1, Znrf1

Gene set: Rrna Hypophysectomized Pulse Gh GSE93381 1
Study: GSE93381
